Organism: Homo sapiens
Source: CM4AI KOLF21J CRISPRi Gene Perturbation Atlas, Harmonizome

Up-regulated genes (223):
MBLAC1, GPR179, VIPR1, LCT, IMPG2, SDR16C5, SCIMP, C5orf58, CSNK2A2IP, SPAG7, CD19, FKBP5, ATP5MGL, DAGLB, MT1M, TXNDC8, TFCP2L1, SLC35D3, F7, BORCS6, ADAM32, CUEDC2, POLDIP2, GHDC, SIGLEC9,
RIPPLY2, LYZ, PADI1, LHX5, GCM2, DIRAS2, CYP2C19, TREM2, KAZALD1, GRXCR2, CFAP47, PRDM1, B4GALNT1, TRADD, NACA, PEX39, COA7, PRRT1B, SUPT20HL2, TACC2, TMPRSS4, KCNE1, AKR1B10, RNF17, FAM222A,
GLIPR1L2, CYP2F1, LRTM3, RRAD, TSLIG1, SMIM23, PSORS1C1, NDUFAB1, ZNF93, GPR151, BRS3, LMO7, CTAGE15, FOXS1, LTA4H, TNFSF15, STING1, RASL10A, SMNDC1, SPDYE9, RACGAP1, SLCO2B1, OR6B3, SPATS1, TRIM77,
ATG4C, VAX2, IL9R, LCP1, FABP1, GTF2A1L, SLC9A6, PANK4, OR52E5, ADTRP, UBE2L5, SLC37A2, CAPNS1, FUT3, EXOC3, PCDHB6, CYP4B1, OR6B1, NBEAL2, GPR12, IRX5, CRPPA, SHE, KLHDC1, FIBIN,
OTC, HAMP, AIG1, TF, DMRTC1B, GABRG2, PRPH, PTPN2, ERP29, WNT11, IL6, H3C14, CEACAM20, C1orf94, ANO3, SLC12A2, NME8, H4C14, EGR2, ZDBF2, SDAD1, TGM2, PNLIPRP3, LRRC24, TMEM52B,
TRPC7, RASAL3, TNFSF18, KCNJ15, C1QL4, BTNL3, TRAF3, ESPNL, DYDC1, OR9H1, UBE2U, TMEM176A, LRRC56, PNMA5, OC90, S100A1, INSL4, FAM169A, SAMM50, LTA, KDR, PPP1R3G, RNF39, CRIP3, CYP2C18,
KLRF1, CCZ1, CLEC20A, CDH10, TIGIT, SIX6, USP3, KIAA1755, NPPC, PCDHB10, ZNF541, ADRA2A, RIMBP2, MON2, ELF4, PSG5, SMIM43, ASB9, SLC40A1, ZC3H12D, NDUFS3, MUC6, RECQL, ARFIP2, IQCB1,
PCDHGA2, VMP1, GP1BB, KRTAP13-4, GPR22, AADACL3, ADAMTS9, H4C9, KLK3, OR8D4, HMGCS2, FOXE3, GJC2, FAU, TMPRSS11F, REC8, VCX3A, OR2AG2, PCDHB12, OR56B1, NYAP2, AP3S1, ADAT3, FOXP2, SOCS6,
KIF16B, CD22, SUN3, CPZ, COL11A2, PDE3B, IRAG2, OR56A3, MSR1, KCNMB1, RBBP8NL, APTX, HBA1, GALNTL5, DSPP, CLIP1, SLC22A9, PDCD4, SLC66A2, SHISA3, VTCN1, TAF7L, TBX20

Silenced gene: PACC1
